Set: BRD-K25638876
Species: Homo sapiens
Database: Harmonizome dataset LINCS L1000 CMAP Chemical Perturbation Consensus Signatures
Set type: small molecule perturbation
Association: gene-small molecule associations by differential expression of gene following small molecule perturbation
Measurement: gene expression by L1000 assay

Increased expression (379):
ATXN2L, LFNG, LCN1, GPR68, EYA4, RAC3, FADS3, NAA10, PODXL2, PPP1R37, PPP4C, H2AC13, CD7, TNP1, GFRA2, INO80B, MXD4, SLC26A1, FZD9, ZNF79, ORMDL2, GBX2, UBE2M, SLC7A10, FBXL15,
GALR2, NPM3, CTNS, TRAF4, ISOC2, PRDM8, TNNI1, CREB3, GET3, RNF25, SFRP5, LMX1B, CITED1, COL9A1, TRPM8, EIF4A1, ZDHHC24, PAX3, AMDHD2, YIF1A, GSN, DPM2, OSBPL7, ATP2A1, ACOT8,
CLDN9, DNAH17, PSMD13, RGR, ZSCAN2, DCTPP1, COPS8, PFDN6, ZMAT5, GZMM, MYH7, TLX3, SERPINA3, RABAC1, MRPL41, PRM1, LBX1, ABCD1, POU3F3, TPM3, ENDOG, HEYL, SCNN1D, PLEKHA4, CUEDC2,
MAPK3, MYL11, TMEM160, GRAP, PNMA3, TSSC4, SPHK1, PAGE1, GCAT, PLEKHO1, BST2, LMBR1L, ANGPT2, CCDC70, IRGC, EMC6, ZNF593, ATF6B, BAG1, PEX5, SOX18, ARHGAP28, ST6GALNAC4, H2AC18, NEUROG3,
WNT11, LLGL1, FXYD7, DNAJC4, H2AC6, IRX4, PCYT2, DEXI, HAUS7, PNPO, TNFRSF4, MAL, GHRH, TLR6, HDAC4, MPDU1, MB, SYNPO2L, GDF11, HOXD12, FRMPD1, ELOA2, NSMF, RRAS, PRDM16,
LAMC3, CDHR5, DISC1, MRPS18A, CLEC10A, TOLLIP, PDGFA, AP4M1, CASS4, NPAS1, PRSS50, NECAB3, CCDC92, MTA2, CDX4, TMEM127, FNDC8, TMEM222, IL17RC, H1-1, MYBPC1, GFER, CHPF, PRMT1, IFI6,
GSC2, ACSM1, MYH2, PHKG1, DUX4L8, SH3TC1, MRPL12, LHX5, EPO, SLC13A4, WNT6, NTN1, ZNF428, ZBTB32, MAPRE3, TMC7, PEX16, NCAPH2, GJA8, MYH13, STMN3, RPL3L, MBL1P, ARF5, LEF1,
SIRT2, ALX4, PGF, P2RX3, CAMK1, TBX1, BRMS1, ADGRB1, ARHGDIG, ABHD8, MGMT, BARX2, PAX5, OR1A2, SOX1, SNTG2, H2AC14, NRAP, ZNF155, EFNA2, BCL7C, HROB, ITPK1, IFI35, ETV2,
CENPO, C22orf31, WNT3, RNF126P1, TWF2, KCNK13, RHOC, PYY, LIMK1, ANGPTL8, ASB6, BSG, AMHR2, SSTR5, PRRG2, ENG, MLLT1, TNFRSF12A, CHRNA9, CBARP, CPTP, MAP4K2, GPS1, ISG15, NT5C,
CDHR2, OR1A1, DGAT1, PPEF1, STK16, PGAP6, SCN5A, FBXO2, ACHE, OR3A2, KCNG1, PYGM, GPR4, PRR34, FABP3, TMEM208, ATP1A2, GNGT1, CBX2, KANK3, LRRC20, HSD17B8, NFKBIB, SNED1, DDA1,
AP5Z1, SLC25A11, CES1P1, CATSPERG, PRKN, HRAS, FN3K, NEUROG2, PTDSS2, HSPBAP1, BBLN, SLC6A11, KLHL41, TAOK2, ATP1A3, CCL24, KCNJ12, GLT8D2, SERGEF, PLD2, TIMM44, ACTL7B, PHF7, NMUR1, PRMT7,
SPATA2L, ATP5MC1, HNRNPUL2, FGF17, THRAP3, ZNHIT1, TRDN, KCNQ4, TFAP2B, ECH1, GUCY1B2, NOS3, MAD1L1, CRYBA2, SLC12A4, PMVK, TMUB2, OTUD7B, KCNQ2, CACNA1S, CALY, NEFM, EEF1AKMT2, TREX2, KRT75,
TFPT, RNFT2, GBA1LP, NDUFB7, APH1A, LLPH, CSRP3, GJA5, DLX4, LAGE3, ST8SIA2, NKX2-8, PRPH, SNN, GMPPA, GLB1, TSSK1B, CRLF1, GPR37L1, NTN3, CCDC40, MYL2, CAVIN3, PCDHA10, TYMP,
TEF, SH3GLB2, ST3GAL4, MMP1, EFNB3, POU4F3, CIB2, LRRC3, MRPL28, NOL12, INSL6, GPC3, MARK2, CRY1, CLDN3, MAPK8IP1, TLX2, ERI3, FBXO24, ZNF576, TRMT1, LGALS3BP, BEST1, ACVRL1, WDR70,
EIF2B2, COMMD9, GRIN2D, MATN4, KCNH4, HOXB13, PCDHGB4, NFKB2, TRMU, SLC17A6, APOA1, GALK1, SDF2L1, NUTF2, CCDC59, NKX3-2, AARSD1, NXT1, FZR1, APOBEC3F, ANTKMT, SIGMAR1, CRYBA1, HOXB8, CLTB,
HOXC8, PPP6R2, RAB5C, NFKBIE

Decreased expression (260):
VAV3, RPS24, AUTS2, MLLT3, TNS3, STIMATE, PLS1, ZZZ3, CEBPD, SATB1, TCERG1, PRC1, GSPT2, SLC13A3, PABPC1, PHKB, PHIP, MSRA, EIF4ENIF1, FAM20B, TUT4, SLC35E2B, DLG3, CADPS2, SMC4,
EI24, DENND2D, DDX46, USO1, RAF1, PLCB4, ARGLU1, ODAD2, MYO5C, EHD3, FBXO34, NPHS2, IKZF2, IDE, PLEK, GORASP1, RPL39, S100PBP, KRIT1, AKAP8, GOLGA4, PAXIP1, BCL2L14, TDRD12, NPEPL1,
TPCN1, ANKRD17, ELANE, CCL15, CYP4F3, POLD3, CNOT4, BID, GSAP, JADE1, SERPINB10, PPP1R9A, MLH1, MPL, PILRB, DDAH1, TCFL5, PBX1, DBT, PMAIP1, SRSF11, BUB1B, SLC25A40, DYNC1I1, SLC22A3,
ANKRD6, INTS3, FNBP1, PLAGL1, SRPK1, PRTN3, CYP4B1, CSAD, ME3, NPHP4, INTS8, TMEM63A, TTTY15, PARP6, RAB11FIP2, NCOA6, KLHL9, RTF1, ROR1, SNX27, DRD1, SMG8, CDYL, AK4, MAN1A2,
RPS29, TAAR2, AMT, INHBC, CYFIP1, DCPH1, MYO9A, ERBB4, HDC, ARHGEF10L, CYP24A1, DICER1, SETD1B, LY75, CLPX, USP1, PATJ, ZNF862, RPAP2, SLC23A2, BANP, NCAN, ECPAS, MEIS2, CHST4,
CLK4, ARHGAP33, ZNF638, TRIM24, BRD8, NASP, UPK3B, TRIM16, RPL30, BTBD8, POLR2B, RBM47, DDO, AZU1, RCOR1, SYNGR1, KIF2C, CCNT2, ERCC3, SMC2, OR10H3, RPS18, FAM50B, FERMT1, ZNHIT6,
TPT1, ZNF280D, BTN2A1, FBXW11, RBPJ, EHHADH, MAP2K4, CLIC2, RPS7, ZFR, HERC1, USP24, CPSF7, PLCXD1, MORF4L1, KDM5D, EEF1AKMT3, TBC1D9B, CSTF3, PARP8, RPS14, RAC1, KDM4C, DEPDC1, MAPK1IP1L,
RPS27, RPL17, KIF18B, EGLN1, CNOT1, BTN2A2, ACADSB, PHF3, DMXL2, SLC7A7, KCND3, SSX2IP, DDX5, CEACAM6, HDAC9, AAK1, NEIL1, CFLAR, SMAD3, COG4, PLCH1, ACAD8, RPL9, CEP350, NSUN5P1,
ARHGEF6, ASPM, CLDN10, OXSR1, SQOR, UMOD, NR3C2, CLINT1, RBL2, TTI1, RAB15, RNASE2, DENND4A, KLHL3, WDFY3, RPS23, RAD54B, OR52A1, ZNF507, STARD8, RIN2, ZNF273, FOXJ2, UPF3A, CCND1,
SUGP2, IL7, ZCCHC14, SLCO1B3, KCNJ2, ALOX5AP, SYN3, BMP1, SLC30A3, SFPQ, ZKSCAN3, RNF111, PAXBP1, MBTPS1, RPL6, ANKRD13C-DT, SENP6, ATG14, UPF3B, ADGRL2, INAVA, IL17RA, LARS1, GSE1, ZFYVE26,
CFL1, USP10, DEPDC1B, NSD2, GCLC, MCF2L, TRIP11, USP29, KIF4A, RPL27
